Organism: Homo sapiens
Source: Enrichr library L1000 Kinase and GPCR Perturbations
Set type: genes differentially expressed after knockdown, knockout, mutation or overexpression of the named gene
Resource: https://clue.io/

Up-regulated or higher (300):
AANAT, ABCD1, ACTB, ACTL7A, ADRA1A, AGRP, AP2B1, AP5Z1, APOO, ARHGEF2, ASCL3, ASIC3, ASS1, ATXN3, ATXN8OS, AZGP1P1, BBS9, BCAN, BCL9, BMP8B, BRD7P3, BRINP2, BTN2A1, CA5B, CACNA1H,
CADM1, CAPZA1, CARD14, CATSPERG, CCDC15, CCDC70, CCDC82, CCR6, CDC42EP4, CDKN2A-AS1, CDON, CHAT, CHRNA4, CHRNA6, CHRNB4, CIITA, CLCF1, CLCN6, CLDN14, CLP1, CNNM2, CNOT2, COL19A1, CRACDL, CRHR1,
CSHL1, CYRIB, DAGLA, DAZAP1, DCT, DISC1, DMPK, DMWD, DNAH17, DOHH, DRD2, DRD3, DSN1, DSTYK, ECHDC3, EDA, EEF1G, EFCC1, EFNA5, EFR3B, EGOT, EIF3I, EPB41L5, ERMAP, ESRRA,
EVL, FAAP24, FAM110D, FARP2, FEM1B, FLJ22184, FN3K, FOXB1, FOXD3, FOXJ1, FSHB, FSTL4, FTH1P5, GABRB2, GABRQ, GAS6, GAS8-AS1, GBX1, GCM1, GH2, GHRHR, GHSR, GIPR, GJA9, GLI2,
GLRA1, GNRHR, GPR135, GPR173, GPR50, GPX5, GSG1, H2AC18, H2BC13, HAND2, HAPLN2, HCN4, HES2, HIRA, HLA-DOA, HLA-DRB4, HMGXB3, HOXB8, HPS1, HR44, HTR7P1, ICAM1, IDUA, IFT122, INE1,
INSL6, IQCK, IRGC, ITGB1, KCNG1, KLHL35, KPNA2, KRT38, KRT8, KRTAP5-9, LAG3, LAMA1, LCOR, LINC03124, LRRN2, LTN1, LZTS1, MAPK4, MAPK8IP1, MAPKAPK5-AS1, MATR3, MC3R, MDN1, MGAT3, MICALL1,
MIP, MKLN1, MR1, MRPL24, MRPS12, MRPS18B, MSI1, MTMR10, MTREX, MTRF1, MUS81, MYH14, MYO15A, MYO7B, MZF1, NCAPH2, NDST2, NDUFAB1, NDUFAF5, NEURL1, NEUROG1, NEUROG3, NFATC4, NFKB2, NOVA2,
NPAP1, NPVF, NR2C2, NR5A1, OCM2, OMP, OPN1SW, OR10C1, OR11A1, OR1F2P, OR7A10, OR7A17, OR7C1, P2RY4, P4HB, PAM16, PARVA, PCDH11Y, PCNX2, PDE12, PDE6A, PDPK1, PGM5, PHACTR4, PI3,
PIWIL2, PKNOX2, PLAAT2, PLPPR3, PNRC1, POLR1D, POM121L2, POU1F1, POU3F1, POU3F3, PPIL6, PRKCG, PRSS50, PVT1, PYGO1, RAB4A, RAI1, RBM12B-AS1, RBM26, RBMXL2, RCVRN, RHCG, RNF167, RPA4, RPL13,
RPL29, RPL8, RPS15A, RPS16, RPS29, RPS3A, RPS6, RPS7, RRN3P1, RUNX2, RXFP3, SCCPDH, SCRT1, SEMA3G, SH2D1A, SH3PXD2A, SHTN1, SIGLEC8, SLC67A1-AS, SLC9A1, SLC9A3, SMR3A, SP3P, SSTR4, ST7L,
STX1A, TACR1, TACR2, TCP10L3, TEAD3, TEF, TEX13B, TEX28, TMSB10, TMUB2, TNFSF14, TPT1, TREH, TRPC2, TSKS, TUB, TULP1, TULP2, UBC, UBE2H, UBE3A, UBXN1, USP12, USP27X, USP29,
WDR76, WIZ, WNT6, XCR1, YY2, ZBP1, ZBTB3, ZC3H11A, ZC3H7B, ZCCHC10, ZFR, ZNF10, ZNF134, ZNF137P, ZNF205-AS1, ZNF337, ZNF451, ZNF771, ZNF780B, ZNF787, ZNF79, ZSCAN9, ZW10, ZXDB, ZZEF1

Down-regulated or lower (300):
ABCD2 ACKR5 ACTG1 ACTR1A ADAM20 ADAM3A ADAM5 ADAMTS20 ADCY10 ADCY8 ADCYAP1R1 ADGB AGBL2 AKIRIN2-AS1 ALDOAP2 ANAPC1 ANKMY1 AP4S1 APLNR ARHGAP24 ATP2C2 ATP6V0A2 AVL9 B4GALT7 BAIAP2L2
BRF2 BRINP3 BTF3P11 BUB1 C1orf159 CALCR CASKIN2 CCDC144A CD28 CD38 CD5 CDH20 CDH9 CDKL2 CELA2B CELA3B CEP41 CEP85 CFAP43 CFAP70 CHD5 CHML CHMP4A CHPF CIAO1
CLCA3P CMKLR1 CNTN5 CNTN6 COL4A3 COX10 CPA1 CRYBB2P1 CSNK1G1 CTDP1 CTRC CYLC1 CYLC2 CYP2A7P1 DBR1 DCAF15 DCLK2 DDR1-DT DDX19A DIAPH1 DLEC1 DMC1 DNAH9 DNAJC9 DOCK1
DUS4L EFCAB14 EIF1B EIF4G2 ELAC1 ENOPH1 EPHA5 ERCC1 ESF1 F2RL3 FABP2 FAM224A FAM66D FLT3LG FLT4 FOXN3-AS2 FPGS FSCN2 FTL FZR1 GABRG3 GALK1 GALK2 GALR1 GP5
GPR21 GRAP GRIP2 GSTCD H2AZ1 H4C6 HABP4 HAND1 HECW1 HHAT HLCS HNRNPA3P1 HS3ST1 HSD17B3 IAPP IFNA10 IFNA16 IFNA2 IFNA4 IGH IL17A IL22 IL3 IMPG2 INHBB
INSRR IQCB1 IST1 ITGB3 KALRN KCNA4 KCNJ13 KCNQ4 KDELR3 KDM4D KHDRBS2 KIAA0408 KIF24 KLHL7 KPNA1 KPNA5 KRT83 LARP4B LILRA3 LINC00474 LINC00837 LMO7 LOC51145 LOC647070 LRP2BP
LRRC31 LRRC37BP1 LYPLA2 LYPLA2P1 MAGEB4 MAK MAP7D3 MATN1 MBOAT7 MCM4 MFNG MGAT5 MIA2 MIER2 MIS18A MLYCD MMP20 MNAT1 MNMIP1 MTHFS MTMR8 MTSS1 MXD1 MYH15 MYL3
MYL6B NCLN NDC1 NDOR1 NOX3 NPAS3 NRDE2 NRL NSD3 NSMCE4A NSUN7 NUDT7 NUFIP1 NUS1P3 ONECUT1 OR12D2 OR1E1 OR2F1 OR3A1 OR52A1 PAK2 PCCB PCDH11X PCDHA2 PCNX1
PCYT2 PHAF1 PHF7 PHTF2 PIK3R4 PKM PMS2P1 PNLIPRP1 POLR2J4 POU3F4 PPEF2 PPIF PRDM5 PRO2012 PTH PVR QSER1 RARS2 RBMS2 RBPJL RFPL2 RGSL1 RINT1 RNASEH2A RNF170
RNF185 RPL23AP53 RPL35A RPN1 RPS20 RPS27A RRH RRP1 RTEL1 SAMD14 SCN11A SCN7A SH2D3A SIRPB1 SLC15A1 SLC24A1 SLC2A11 SLC30A5 SLC39A9 SLC7A1 SMARCAL1 SMARCD1 SMG9 SMPD1 SMURF2
SNRPA1 SNU13 SOX30 SPAM1 SPATA31C2 SPN SPO11 SRSF7 SSX3 STAMBPL1 STMN1 SYN3 TAS2R13 TAS2R7 TEX12 TFAP4 TIMM17B TIMM23 TLX1 TM9SF3 TMCO1 TMED5 TMEM109 TMOD2 TNFSF18
TNP1 TNR TOE1 TONSL TOP3A TP63 TRMO TROAP TUBA3C UBE2A USH2A USP14 USP22 USP49 VAMP5 WNT8B XRCC3 YME1L1 ZFP30 ZFR2 ZNF135 ZNF157 ZNF257 ZNF492 ZSWIM1

Gene list: ESR2 knockdown 96h MCF7
